# MGS67 Murine hindlimb mdx v ctl PMID 12176734

Organism: Mus musculus
Source: Enrichr library SysMyo Muscle Gene Sets
Set type: genes differentially expressed in disease samples or models against controls
Resource: http://sys-myo.rhcloud.com/

Down-regulated or lower (10):
Cryz, Ftl1, Ftl1-ps1, Mstn, Nrap, Pvalb, Serpina1a, Serpina1e, Slc2a4, Tpi1

Study: PMID:12176734
